Organism: Homo sapiens
Source: Harmonizome dataset Carcinogenome Chemical Perturbation Carcinogenicity Signatures
Set type: small molecule perturbation
Association: gene-small molecule perturbation associations by differential expression of gene following small molecule perturbation
Measurement: gene expression by L1000 assay

Increased expression (1000):
NOTCH1 HERC6 RELB INPP4B SYNE2 UBQLN2 LAGE3 FOXO4 KLHL21 PLS1 STAP2 MYLK PNKP CXCL2 NUDT9 ADRB2 PPARG ABCC5 RPL39L MNAT1 EAPP C2CD2 CAPN1 CARMIL1 P4HTM
CASP2 E2F2 TNRC6B TIAM1 HDGFL3 SLC25A14 PFKL SLC25A13 SH3BP1 CGRRF1 HOXA10 KCNK1 AGL MEF2C TEC THBS4 PWP2 MEF2A CHRNE MAP7 ABHD6 MUC1 EPHB2 SNAP25 BAG4
PCDHB11 SYN1 BBS7 GATA3 PARP1 ZNF365 OLFML2B PLPP6 GABRB1 MTM1 RAPGEF2 APOBEC3F MOK MKLN1 ADGRE5 SPAG7 SLC10A1 BICRA QPCTL MLH3 OXCT1 CCL2 EVX1 PLEKHO2 LGALS14
FBXO40 OR10H3 PRKAG2 FCGRT GPR162 HLA-DMA SIPA1L1 MDM4 ETS1 MERTK P2RX1 MANEA DNAH3 UTY KLF13 SBNO1 NTSR1 SYNJ2BP SYT1 LOXL1 YIF1B IL3RA NOCT ATXN7L1 ZNF589
MED9 SEMA7A COL11A1 CACNA1B HERC3 PRRC2A CAMK2A IFT56 PICK1 DYNLT3 PRDM1 CLXN PARVB OR3A3 HOXA1 LRRTM2 ENOX2 ELAVL3 SENP2 ASIC2 CHEK2 LFNG IFT81 EP300 ABCB9
BSN KCNC1 KCNA1 LZTFL1 APLNR ZBTB43 DLX6 ARPP21 ASH1L TULP4 HLCS STRN3 GPRC5D OR1E2 COLQ JADE2 DGKG BRAF ADAM10 AIRE PLEC TRIM6-TRIM34 RNF122 TMEM209 INCENP
GMIP HIVEP2 WDR4 MRTFB CDKN2A PHYHIP HTR2A STX17 CTSO NECAB2 RPS6KA6 FBXO41 RAB28 TLK1 TOPORS ZNF180 WDTC1 RFX2 CAV3 POLD4 SPATA2L CREBZF ABCB7 RNASE12 TRPM2
CLEC5A DUSP8 BBC3 USP5 SLC27A2 DRP2 IL12A PRR36 PDE9A MLF1 DYNC1I1 CAMK2B LHX6 NR1D2 COQ10B PIK3R5 CASS4 IQSEC2 FOXH1 POU2F2 MAPKAPK5 NMNAT2 INO80D CCKAR TCF15
SLC66A3 CLDN14 CSGALNACT1 ADPRH KREMEN2 ICAM5 PTPRN2 WWP1 ZFY FGGY CYTH4 DLL3 GUCA1B OGFRL1 ZNF226 NPFFR1 PKN1 ARHGAP4 PPP6R1 SYTL3 INPP4A RIN3 BMP3 SIRT2 KCNN1
TRIP11 PALS1 MTA2 OR1G1 ST6GALNAC4 KCTD11 KAT6A SPTBN4 RSF1 CAMKV CTNNB1 SLC17A7 TMPO IKZF1 KCNH4 OSBP2 DUX4 OTC SIGLEC5 PDYN DTX3 DNAL4 TCOF1 GFOD1 CHAF1B
SLC7A4 GRAMD1C AGBL2 ARID3B CRYBB3 IKZF4 PDZD7 KLF3 RCN3 JAG2 OSBPL7 HPCAL4 AGAP2 COL1A1 MAN2B2 TRAPPC10 RAPGEF1 NR1H2 CCDC9 REM1 TBCEL MRM1 TSPO2 IRF2 FAM114A2
KCND1 NCOR2 GPER1 GATD3 LTBP1 CD5 EYA3 SIPA1 CNTN5 TCF20 ARHGAP24 POM121L2 CASP10 NTRK2 GRB10 PIK3C2A RHOBTB2 PYGM NFE2L2 NOTCH3 ADAT1 IL18BP CHD6 GLRA2 JPH2
MNMIP1 WDR44 TBXA2R IHH CFAP45 HOXA2 IDUA CACNG3 SNW1 REEP2 EPHA3 SLC1A4 GDAP1 PHLPP1 RAD51B ADM2 WDFY3 NTNG2 GRIP2 PRRG2 CASQ2 DAPK1 CYP2C9 HSD17B14 SNX7
GUCY1B1 GNGT2 DRD2 TET3 MTNR1B OR10J1 TAF9B CFAP410 PTP4A3 USP12 RWDD2B CRTC1 PAX1 TMEM143 MCF2L NEURL1 SETD1B BCL3 NCR1 NHLRC1 KIAA0232 RPGR LRRC23 PAFAH1B2 RFX1
KCNJ4 TAF1 ATP8B2 PRSS16 CCL1 BMPR1B COX6A2 ILK MYBPC3 TLR1 CPT1A RBM15B EHMT1 AMHR2 OCM2 PCDHGA10 TSHZ2 CNTLN SHC3 SLC24A4 CCDC177 NOC4L SMARCB1 NUP214 TREML2
PRRG3 ITGA6 PRAMEF26 KCNAB3 ZNF227 NR1I3 TVP23B USP19 NKX2-8 ETV1 AKAP3 DOK3 PRR14L CABYR IRF5 RETREG1 KLHL9 ZBTB35 A4GALT ARIH2 KIF5A MEX3C TBX4 FFAR3 NDOR1
IRF6 GPR143 TPSD1 CCNF PARD6B EHBP1L1 HOXA3 MAP3K20 FRYL SIRT3 TTC12 TAF15 SOD1 CNOT4 CRYGB SEMA6B ARAP3 HTR1F UCN GABPA APOLD1 ATF7IP2 DNMT3A DELE1 SKI
BEGAIN MAP4K2 BGN CEACAM21 MYL7 ZNF215 MYOZ3 KCNQ3 KANK3 BBX SLC16A7 AK5 FZD7 GPR3 CIBAR1 CHRNA2 GPR173 RAB40B ZBTB25 UNC93B1 BRWD1 MLYCD RAB36 ASCL3 HPSE
CEP97 SCT CBR1 ENTPD3 HNRNPUL2 SCGB1A1 LMF2 ZCWPW1 ARAP1 OASL TBX5 TSNAXIP1 FOXJ1 REPS2 LGI2 HCFC1 APBA1 PRKCE SRBD1 HERC5 TRPC7 TRIM5 CPQ LNPEP BCL7A
KCNN3 ADGRD2 ANO1 SLC16A10 GAL3ST4 P2RY4 DPF1 SH2D3C KRT36 ATF6B TRABD STBD1 ADAMTS7 OR1D4 CTF1 TM7SF2 FOXN2 LILRB2 ACR GSTZ1 TMEM101 PRKAR1B EZR ZBBX PIAS3
ODAD2 KCTD17 OR5I1 DNAH6 SCN8A ERCC2 PRMT7 ACADS PPP4R3A COL6A2 CABIN1 CASR INSIG1 TAF13 TSHB DAPP1 TFEB PPP1R13B GCGR SON PTCRA DYRK1A TNFRSF13B ENTHD1 CTSZ
EPHA4 SNCB HIBCH AP4S1 PACRG BIN3 QDPR PITPNB ZNF24 NFATC1 PRKG1 SLC9A7 CCDC134 UPK1B TMEM223 SLC6A5 APOBEC2 SSH1 KCNH2 CLCN6 CTR9 MDM2 BAAT TMLHE AQP1
SPIB TUBB4A WNT7A KIR2DL4 DCAF6 SH3BP2 NAP1L2 GSK3A STRN KCNJ9 RASA4 SSTR4 EPOR BBS1 CENPC OTUB1 MORC3 MRLN TCAP MAP3K10 TSPYL1 KRT5 NSD1 THRAP3 ADAM20
ACTN2 LTK LOC122526780 VPS26C CEND1 SPATA6L NSD3 FRK KIR2DS4 RYR2 PLEKHB1 AQP6 SGPP2 FAM76A TUT1 LOC100652777 OPCML TRIM10 KLF10 CD74 CLPX RFPL2 FAM193A GYS2 KCNAB1
SYT13 PPP3R1 RASA4B CYTH3 ADAM30 POU3F1 OXCT2 BEST1 TPD52L1 TNFRSF1B ARID5A AFF1 TRIM52 DGKB NEU3 MELTF HRH3 OPRL1 KIF17 PLSCR2 HID1 CSF1R DYRK1B PRKCG TRANK1
SMARCA5 ZNF83 ATP6V1D EFNB2 NPY4R2 ORAI2 RCVRN SSTR3 CNOT1 GTF3C5 TLR6 DLGAP1 WNT10B OSGIN1 TADA2A APOL5 MFSD6 NEDD4 MYRIP CA5B CHPF2 TMEM8B TCL1B CBLL1 HOXA4
WFDC2 OVOL3 TMEM106B LUZP1 RDX MPP2 LRRC3 ARL15 DDX52 GJD3 SSBP3 GPRC5B L1TD1 TUBA8 GATA1 ZBTB39 PARP11 POLE2 CFHR5 LOC107987479 DRC9 PAX7 SLCO1C1 LILRB1 CAB39L
ZNF235 ATP11A MPPED1 KLF2 XIAP CYP3A4 CTAGE8 FER CFAP74 SMU1 FLOT2 ZNF221 DNASE1L1 FRMPD4 TMPRSS6 HNRNPH2 MAP7D3 HDAC7 DDN CHRNB2 LDB3 TMEM59L LTN1 SH2B1 CLINT1
LY6G5C SCN10A ZNF358 RUNX1 ARVCF COMP STIM1 COQ2 ZNF654 SCN3B GP9 BMP8B LIMD1 ULK1 CLIP3 ZNF75D DAPK2 PORCN FAM53B NUP50 AFF4 CHRM2 PRKD2 COL4A1 BLTP1
MCPH1 ETNPPL LIPC SLC9A5 ETFDH ELL ODF2 KCNK12 GALNT8 TACC1 GABRA4 RNASEL CEPT1 LGSN HMX1 EBF2 NEUROG3 DNAAF2 CNTN2 MCM9 DNM2 FAM110D HAPSTR1 NOS1AP TESPA1
LILRA3 GPT CRYGA CFAP69 SNIP1 CCNK MIMS2 SBDS CCDC33 ART4 ZMYM1 HNRNPH1 ELP3 MARK2 KRT13 CSDC2 NEK9 RBM22 SP4 MASP2 OVOL1 B9D1 OR1D2 CAMK1G TBC1D17
CRELD2 POMC DNAH2 KDM5D UGT8 CYFIP2 SCARA3 DDR1 FBXO22 ESRP1 CBL KCNJ6 CSRP3 SLC6A4 COL6A1 SBF1 LHX3 SLC49A3 ADD1 ZNF165 TAF4B HEYL SLC35F6 NANOS1 PLCH2
TMEM151B BTG2 PSMD1 NLRP1 DGKQ SH3TC1 TRIM21 LIMD2 SYNPO2L GPATCH2 MAP3K1 ATP6V1C1 ZBTB22 SMPD3 MORN1 CA8 CCKBR EEIG1 LRP6 COL5A3 SPIN2A NAPG PRAMEF13 FZD8 RBBP8
VPS33A NYX APOBEC3C TCEAL1 YTHDC1 IKZF3 DAGLA TRAIP SRC ARHGAP10 RAMP2 KIF18A MPIG6B RUNDC3A CMAS XPO7 CBX7 PKNOX1 GP6 TMBIM1 SLC28A3 DNASE1 HNRNPU LDAF1 KCNC3
UCP3 USP29 FHL5 AGPAT3 RUNX2 SCN2A SYBU GRM3 ERMAP CIC PTPRN OR7A17 ABCB6 AIFM2 NR2C2 NPPA ZNF460 LOC102724428 GRM2 FXYD1 GAD2 RIMBP2 KMT5A CELF3 PHTF1
RASL12 BCORL1 BUB1B-PAK6 HOXC5 ZNHIT2 DPEP1 DNAH9 ECE1 TTC21B DHRS12 CDKL5 HGSNAT CHRND SPTBN5 PTPRT LILRA5 KIAA1549L PIGA ARB2A CD101 SEMA6A GDF3 HADH METTL16 FUT7
TMEM39B KRTAP5-3 EIF5AL1 GPSM2 LAMC2 POC1B-GALNT4 LRRC15 SNAPC2 PIERCE1 OSTF1 ADAM21 ZSCAN2 TRPV4 THG1L ZNF34 SLC30A3 PPP1R3A ZNF780A TSFM ATG10 NPY5R GJA4 BBS10 S100G NR1D1
TRPA1 SERF1A GFRA4 ATP1A3 FAAP20 DPY19L4 TAF1A ETNK1 ATP2A3 GALR3 GNG13 VSIG2 MYOZ2 DCAF11 SOX21 BTN1A1 THRB HHAT TFCP2L1 PRAMEF12 TRIM11 PRH1-TAS2R14 MAPK1IP1L IPO8 ZMIZ2
CCDC25 LIM2 SELENOW KIF26B SLC9A3 CHRDL1 GRM5 TAC4 LIG4 NTN1 TSG101 SP2 CAVIN2 TRIM15 SOS2 ZNF446 PRRX1 COPZ2 BMX NTN3 WDHD1 DNAAF3 MYO19 RDH5 BAALC
ARMCX2 LIN28A FOCAD PLLP CEACAM4 SPINT2 CEP41 KRT83 ZC3H4 NKX2-5 MTHFD2L CACNA1A FOXG1 GPR31 SIGLEC9 DYNC2I1 PCDHGA3 BMP8A DLX5 GJA3 TNNI3 PDE6A KCNG2 PARD6A HIC2

Decreased expression (1000):
ITGAE, AKR7A2, MRPS16, ABL1, PEG10, NUP85, RPIA, CDC20, CCDC86, CNDP2, TRIB3, HACD3, BMP4, CDKN1B, TIMM9, PPP2R3C, FABP5, CCNB1, PGAM4, SCAND1, LDHD, DNM1L, POLR2I, VAT1, GDF15,
COG7, PSME2, CD320, PCCB, TSPAN4, FGFR4, TCFL5, DNAJA3, MRPS2, MRTO4, ZDHHC6, YME1L1, DHRS7, RAB5IF, AKR7A3, GRWD1, GNA11, ITFG1, PCNA, PTPRK, MLEC, HMG20B, GNAS, EXOSC8, SUV39H1,
PRKCD, ADI1, ZNF146, CCNB2, TARBP1, ERLIN1, TNFRSF21, RPP30, PSMB8, NDUFB4, MRPL35, HMOX1, NR2F6, PPT1, DSG2, TXNDC5, NME1, PROS1, TLCD3A, TOMM6, BLMH, POP7, BHMT2, NUPR1, PTTG1,
TRIP10, MMS19, MYDGF, VKORC1, WDR82, ISG20L2, PFDN1, TNKS2, EIF3I, CTSA, ZNF652, TBCB, TOMM34, SPCS1, CDC25B, TMEM258, GLRX2, NABP2, PPA1, EIF3CL, EPRS1, DEK, HBD, ABHD17A, SEC24C,
MTO1, MRPL34, CEBPA, MRPS7, DDOST, UQCC1, EIF6, TLE1, RPL26L1, PDZD2, METTL9, SS18L2, TAF11, DENND10, PSMA4, HSD17B10, NCOA4, GINS1, SGCE, XPO6, AKR1B1, EIPR1, TTC23, LAMTOR5, MRPL3,
DVL1, CDC34, NOP10, NOL11, LAMB1, MRPL57, LBR, HSPE1, SPPL2A, NECAP2, CTSC, NBPF19, BET1, CRK, IDH1, MRPL46, CXCL9, H2AC25, GZMA, RTCA, CXCL12, LSM7, ARL8B, PFDN2, KDM3A,
NR2F1, POLG2, EMC6, ITGB1BP1, NXT1, ARHGEF18, NVL, INTS14, ECHS1, CSNK2B, EIF2D, TMEM50A, SRSF7, GNL3, ALDH9A1, ACTA2, CARHSP1, SH3GLB1, IPO13, CNPY2, AURKB, EEF1E1, MCFD2, TIMM13, TAX1BP3,
NELFCD, AHCY, WNT4, CALML5, POLR3K, TMEM147, TBC1D31, RPS27L, MCRS1, SLC35F2, SATB1, THAP11, IST1, SHMT2, LPGAT1, PTCD3, TPX2, NME2, SMPDL3A, PRPF19, ESF1, PLAC8, DDX50, DHX30, RBCK1,
CCT4, ERBB2, ADGRA2, YTHDF1, CIB1, RND3, CEMIP2, IGFBP2, MARCHF5, ARL2, CD247, PBX1, MTPAP, LOC122539214, TMEM51, RIC8A, SEC23B, DDX41, EVI2B, USP14, EMC3, CPVL, ANKRD27, PAGR1, STOML2,
PUM3, RRP12, SNRPC, PDLIM2, WDR12, PSMD6, TNFSF9, PLIN3, ATP5MC3, GOLGA8A, CDHR1, PSMF1, SSR1, PELO, PIEZO1, NBPF3, UQCR10, EIF4EBP1, AIMP2, MT2A, SUPV3L1, LGALS3BP, FANCG, VAPA, POMP,
GOLGA6L9, COA4, DNASE1L3, MRPS17, ZNF91, IDE, NXN, ADPGK, LYRM4, MCOLN1, RNF5, CCL5, CAPZB, TOM1L1, ARPC1B, SKIC2, TBC1D4, NDRG3, FGG, ANGPTL8, ICE1, MTIF2, FRAT1, RTRAF, NFATC2IP,
PRKAG1, FBXW4, CD151, ATM, SF3B5, ABCC10, PRDX4, CMC2, VAPB, CTSG, EIF5, BPHL, AK6, SRPRB, GTF2A2, IL32, CHSY1, MTCH1, MEX3D, COA3, DPP4, PUS1, PSMA3, UQCR11, FAM162A,
GUK1, CD3D, ZNF133, WAPL, FSTL1, SAC3D1, RALA, MCM3, UCK2, TLE2, NPDC1, EIF4H, GNG5, GMEB2, OSTM1, TGOLN2, PTEN, AK2, P2RY2, SUGP2, PREB, LRPPRC, RPL12, CLPP, BYSL,
PITX1, RFK, VPS26A, ZNF692, FAT1, TIMM23, LHFPL6, MICAL1, CDC42EP1, JPT1, ITIH5, CDKN3, PHLDA2, SACM1L, IL13RA2, ACP2, PGM1, GSTM2, DHX32, PRSS21, NDUFS7, NME6, SPG21, ADO, MCMBP,
SPATS2, DNAJC7, PCLAF, TKT, RTL8C, SETD5, USP3, SMIM7, KRT1, CENPB, KYAT3, ACTR1A, UBE2E3, EIF3B, GATM, EMC8, PPP1R11, GAA, NUDT15, CCT5, HINFP, ITGB3BP, HMGN2, WDR73, UTP20,
CTNNBL1, IMP4, HAPLN1, HIRIP3, NT5C2, HLTF, HNRNPF, AOX1, PLAAT4, PLAT, ZNF706, TNFAIP3, SNX3, SEC61B, NAGPA, PGLS, GNS, SERPINB6, XPOT, HINT1, DDX19A, COX6B1, GPR183, PON2, NOC3L,
PHF11, IGFBP4, HRAS, EHBP1, FLCN, SPON2, SUPT4H1, COMMD9, RPL14, TM9SF4, KRT8, UTP18, RBM42, UBA2, LCMT1, TRMT2B, SEC11A, CCND3, COPZ1, TRIAP1, MPHOSPH8, DFFA, YARS2, ACAA1, DBI,
GTPBP2, ZIC1, RABEPK, KRT10, VPS8, GATAD1, IDO1, SERBP1, ECHDC2, LSM5, RGS2, SAP30BP, ATP5F1C, RRAS2, SERPINE2, MXI1, RNF114, MRM3, CDR2L, SCML1, HNRNPAB, PLIN2, MICU2, HEATR3, NOL7,
CLUH, CPE, SLC25A28, SLC66A2, PLEKHA6, NDUFA7, GCNT3, TWNK, CIAO2B, RHEB, RPLP0, TFRC, DAPL1, KLHL27, CSE1L, VPS28, CMPK1, PRSS8, KARS1, ANXA5, HIRA, CTDNEP1, PRC1, CTDSPL, COMMD1,
THOC7, MRPL58, POLR3F, EZH2, AAR2, LMBR1L, ZNF32, SARS1, MZT2A, TARS1, PSMB9, RAN, NELFB, THOP1, TSPAN15, STAM, MPHOSPH10, MON1B, ZNF74, ASAP3, BTAF1, BST2, PCBP4, MDH1, MEA1,
PHB1, RASSF4, RPS10, BDH1, EIF4EBP3, TRIP4, GEMIN6, MRPS10, WDR3, NDUFS2, EXT2, PHC2, CSTA, TRIM39-RPP21, GDPD3, TRAPPC12, LINC02762, ZZZ3, PYGB, CFDP1, ACYP1, KL, PAM16, TUBG1, RPN2,
UBA52, TIMM10, KIF2A, NDUFA3, HBG1, NDUFS4, FLT3, RACGAP1, TRIM13, COQ9, IER2, QSOX1, PITPNC1, EIF1B, RPL32, LRRC8D, APMAP, RPL19, MAIP1, TRAPPC4, MRPS11, B3GNT3, RPL13A, JARID2, PFAS,
DHCR24, NR1H4, SNRPE, NAA16, UTP25, AMOTL2, DCTPP1, ENTPD5, SOX11, LONP1, RPS12, FAAP100, MRPL24, HYOU1, DGKD, RNF113A, RPS4X, PLEKHA1, NCAPD2, FGL2, BTBD2, MTRR, CAPZA1, GOLGA8F, CD55,
CHMP1A, MPHOSPH6, IDH3B, BABAM1, NDN, ETFA, RPS17, PTPN1, WHR1, NDUFA13, TIMP1, TIA1, SDHAF1, GALNS, AXIN1, ZEB1, EDF1, CDIPT, PDE8A, FES, LOC124907782, TMA7, RPS6KA3, RPS18, GTPBP4,
NACC2, TSKU, PHF10, ELP5, SOBP, NDUFAB1, H2AX, SRMS, SPG11, SGTA, IRAK1, TARBP2, XPO1, UBA1, GHITM, MRPL17, HEATR6, CYBC1, TIMCC, C1QA, TIMM44, HNRNPC, CARD9, KIF2C, RPL23A,
RPL21, DDX39A, RTL8A, METTL25B, KCTD15, TNPO1, AKR1A1, CLN3, ITK, P3H1, UCKL1, CAND1, BASP1, SLURP1, TPT1, TRIM16, ESD, ISCU, DTL, RPL41, CDK6, TTC19, PI4KA, STX4, CXCL13,
NUP107, DNAJC9, CALM3, GTF2IRD1, COLGALT1, UBE4A, FLG, SFTPA2, AKAP12, LAPTM4A, METTL22, RFC2, MRPS27, POLL, COX5A, TUBD1, H2AZ2, ZNF500, A2M, TMED9, COX7A2L, PYDC1, RPLP1, RPL7A, MKNK2,
ZFAND1, ELOVL1, ARPC3, TMEM230, OSBPL9, POLR2E, MACROH2A1, RNF167, PTPRA, PRR13, TEX14, UBR4, RPS16, EMC7, FHIT, NEFL, SNRPB2, TRMT5, CYB5A, RETREG3, BRIX1, PSMG2, OAZ1, PLEKHB2, RPS11,
DSTN, CUTA, APOH, UCHL3, PPRC1, POGK, ASB13, GUSB, MED8, ALDH4A1, AMZ2, SDR39U1, PCGF1, SMYD5, ADRM1, FHL2, TCTN3, PMS1, CCL17, AURKA, SERPINE1, NUP62, KRT7, SLC4A1, LIMA1,
KIF15, SLC25A11, G6PC3, BCKDK, GLT8D1, KIF11, SLC38A10, RPL22, CCL4, TM4SF1, LCP2, KCTD12, B2M, SAP18, PSMD8, MMP7, PDIA3, DYNC1I2, ELMO2, RWDD1, RPS2, YWHAQ, TATDN2, RPP25, ADAMDEC1,
SMC3, NT5DC2, TMED3, DDX1, CETN3, CARS2, FBXO9, LSM8, SIRT7, IFT52, CLTA, CTCF, ABCE1, NCK2, CES2, MREG, DHX38, GTF2H4, PLCL1, SEC61G, SLC4A2, TPD52L2, ALAS2, P3H2, ETFB,
SMARCD2, ENTPD6, ANAPC1, TTI1, LSM14A, ANXA3, TIMM8B, ADISSP, MINPP1, CAMK2G, POLR2J3, FAM216A, CYP4F8, KIF14, ADSL, LETMD1, MID1IP1, SOAT1, DDTL, CRTC3, CD69, EN1, LSM3, ZPR1, RPS24,
SSRP1, POLE3, SNRPB, UNC13B, CNBP, HS2ST1, EYA4, IARS1, SH3GL1, KLHDC8A, WDR37, USP1, TRAM1, MARCHF8, M6PR, STX16, DKK1, SLC25A6, RNF10, HTD2, ETHE1, TRIM8, POGLUT2, PEBP1, QRSL1,
CRNKL1, CD2AP, ZWINT, MUC6, DHTKD1, MMADHC, DYNLRB1, AZGP1, CYP39A1, FUT1, DOLPP1, RALGPS2, CEMIP, INAVA, POLR3E, REPIN1, SLC25A32, NIP7, MRPL33, MLST8, ARPC2, RIOK3, SPDL1, DFFB, SERPINB4,
ZNF593, PDCD11, ARHGAP15, GOLGA8B, SKIC8, ZNHIT6, TRMT112, TSR1, HSF2BP, SLC25A16, TIPARP, EPB41L3, GABARAP, COMMD3-BMI1, RPL38, SNUPN, ARL6IP5, PDLIM1, ATG101, GLI3, CMC4, VPS72, LAMP1, IKZF5, SCYL3,
FBXL12, NUP43, FDXR, NFKBIA, AP3S1, PANK2, GEMIN4, POLR2L, CXCL10, HAX1, NOLC1, MAP3K4, NAT9, RPL30, FANCI, CP, KAT8, GZMM, UQCRC2, YBX3, KRIT1, MCUB, TNFAIP8, HSPA9, BCS1L,
EIF2S2, CCL20, POP5, GPR18, CLEC11A, MS4A6A, MRPS35, IGFBP3, IRF8, PLAGL1, FBXW2, HMOX2, HACD1, LOC124908558, MRPL9, BEAN1, MMP24-AS1-EDEM2, PLK2, BCL7C, CIAPIN1, TSTD1, ACKR5, TTC4, NCAPD3, AP1G1,
RAB11A, TUBA1C, MZT2B, LMAN2L, CTSW, NFATC3, ATP5PD, ANAPC2, NSUN5, GTF3A, MLH1, TUBA1B, KRT81, ZNF85, PPP4C, ATG7, ABCD3, SLC31A1, EFHD2, KNOP1, UGGT2, ROBO1, LYSET, RAB8A, EEF1A1,
CSF2, TYRO3, RPLP2, STX8, MTMR11, MRGBP, ASS1, NR2F2, FAF1, CHUK, CKS1B, PEA15, PHOSPHO2-KLHL23, TOMM20, PACSIN2, RPS13, RPL36, CHEK1, KLRB1, CDKN2C, IMPDH2, KRT2, RRM1, RPL27, RALY,
ZW10, INHBB, POLR1D, FAM32A, NDUFS8, VDAC1, RPS3A, NQO2, ELOVL2, ITGB2, MKKS, SNX10, AGFG1, EIF4A3, GBE1, VTI1B, PNO1, TMX4, TPM4, MOCS2, TSPAN12, B4GALT3, SH3D19, ARPC1A, CRABP2

Gene set: CRCGN011_HEPG2_24H:K13
isopropyl-n-(3-chloro?phenyl)carbamate 39.6 um perturbation at 24 h in HEPG2 (Carcinogenome)
